CPC020 PC3 24H-BRD-K41775742-10.0
Homo sapiens, Enrichr library LINCS L1000 Chem Pert

Set type: genes differentially expressed after treatment with a drug or compound
Resource: https://clue.io/

Up-regulated or higher (33):
- ACTG1 (actin gamma 1)
- APOE (apolipoprotein E)
- ARL2BP (ARF like GTPase 2 binding protein)
- ASGR2 (asialoglycoprotein receptor 2)
- ATF1 (activating transcription factor 1)
- ATP1A1 (ATPase Na+/K+ transporting subunit alpha 1)
- BLM (BLM RecQ like helicase)
- BMP3 (bone morphogenetic protein 3)
- BUB1 (BUB1 mitotic checkpoint serine/threonine kinase)
- CALCRL (calcitonin receptor like receptor)
- CCDC25 (coiled-coil domain containing 25)
- CDC14B (cell division cycle 14B)
- CDK10 (cyclin dependent kinase 10)
- CEP135 (centrosomal protein 135)
- CLDN7 (claudin 7)
- COX7C (cytochrome c oxidase subunit 7C)
- CTRB2 (chymotrypsinogen B2)
- GFAP (glial fibrillary acidic protein)
- GNL3L (G protein nucleolar 3 like)
- HNRNPH3 (heterogeneous nuclear ribonucleoprotein H3)
- ITFG2 (integrin alpha FG-GAP repeat containing 2)
- ITM2B (integral membrane protein 2B)
- KCNC3 (potassium voltage-gated channel subfamily C member 3)
- KCNJ1 (potassium inwardly rectifying channel subfamily J member 1)
- KIF18B (kinesin family member 18B)
- KRT31 (keratin 31)
- LILRB3 (leukocyte immunoglobulin like receptor B3)
- NOS3 (nitric oxide synthase 3)
- NPR2 (natriuretic peptide receptor 2)
- NRF1 (nuclear respiratory factor 1)
- REX1BD (required for excision 1-B domain containing)
- SNCA (synuclein alpha)
- VPS26C (VPS26 endosomal protein sorting factor C)

Down-regulated or lower (15):
- HTR3A (5-hydroxytryptamine receptor 3A)
- TRAM2 (translocation associated membrane protein 2)
- LHCGR (luteinizing hormone/choriogonadotropin receptor)
- CYP4A11 (cytochrome P450 family 4 subfamily A member 11)
- FRS3 (fibroblast growth factor receptor substrate 3)
- GATA2 (GATA binding protein 2)
- MICALL1 (MICAL like 1)
- FBN1 (fibrillin 1)
- EIF4EBP1 (eukaryotic translation initiation factor 4E binding protein 1)
- APOC1 (apolipoprotein C1)
- GID8 (GID complex subunit 8 homolog)
- RTRAF (RNA transcription, translation and transport factor)
- SINHCAF (SIN3-HDAC complex associated factor)
- CDK7 (cyclin dependent kinase 7)
- CDK9 (cyclin dependent kinase 9)
